Gene set: Erbb2 C-Src Metabolically Directed GSE130661 1
Species: Mus musculus
Database: Enrichr library RNAseq Automatic GEO Signatures Mouse
Study: GSE130661
Set type: genes differentially expressed between conditions of a GEO RNA-seq study

Up-regulated or higher (250):
2310022B05Rik, 2310061I04Rik, 9130008F23Rik, Abcc1, Abcc4, Abhd8, AC182748.2, Acd, Agap1, Ahnak2, AI661453, Aifm2, Ampd3, Ankrd11, Antxr2, Apbb2, Arfgef1, Arhgap45, Arhgef9, Arid5a, Arl4c, Arl8a, Asnsd1, Atf6, Atp8b1,
B3gnt3, Bcar1, Btn1a1, Cacna2d1, Cacnb3, Calr4, Card10, Castor2, Ccbe1, Ccdc88b, Ccdc9b, Ccn2, Ccser1, Cd34, Cdv3, Cep104, Cfap69, Clca2, Clip4, Cmtm4, Cnr1, Col4a2, Col7a1, Col8a1, Cox7a2l,
Cpe, Cplane1, Csf2, Csmd3, Cst6, Dgkh, Dlc1, Dlg1, Dmrtb1, Dmxl1, Dnaaf9, Dock5, Eif1ad6, Eif3f, Eif4e2, Epn2, Epn3, Erfe, Eva1a, Eva1c, Evpl, F8a, Fbxo36, Fgf1, Fgfbp1,
Flacc1, Foxo6, Gadd45a, Galnt7, Gc, Gchfr, Gfod1, Gjb3, Gm14137, Gm28802, Gpat3, Gpr132, Gpr137b, Gpr161, Grap, Gsn, Gsto1, Gsr, Havcr2, Hdlbp, Hgfac, Hk2, Hoxa9, Hpse2, Hspa1b,
Htra1, Ifi204, Ifi205, Ifi211, Il34, Il4ra, Ip6k3, Isg20, Itga10, Itgb5, Itsn2, Kcnab1, Kcnq1, Mpp1, Krt80, Ldhd, Lemd1, Lgals3, Limk2, Lrp8, Lrrc75a, Lrrfip1, Maf, Mapk8ip3, Mast2,
Lpcat4, Metrnl, Mid2, Mmgt2, Morc4, Pfn2, Msln, Msn, Mtfr1l, Muc16, N4bp1, Nap1l1, Nav1, Nbeal1, Nceh1, Ncoa7, Ndrg1, Nhsl3, Nipal3, Nrp2, Nsd3, Nuak1, Nxpe3, Nyap1, Ogfod1,
Or5b95, Osgin1, P4ha2, Pabpc4, Padi2, Padi4, Pde4dip, Pdzrn3, Pid1, Pik3r2, Plau, Plekha2, Plekhm3, Plk3, Pot1b, Ppl, Prdx6, Prkcz, Prss22, Prss27, Psca, Ptgs2, Ptpra, Rab11fip5, Rab31,
Ramp1, Rasgrf1, Ren1, Rere, Rgs12, Rhbdl2, Rhov, Ripor1, Rnf157, Rnf24, Rpl13, Rpl18a, Rpl22, Rpl35a, Rpl36a, Rpl37a, Rubcn, Rusc2, S100a14, S100a8, Sdc1, Sema3f, Serpinb6a, Serpinb7, Sh3bgrl2,
Sh3glb1, Shroom4, Slc1a2, Slc25a48, Slc39a13, Slc44a2, Slc6a8, Slco4a1, Smad1, Snrpn, Snx9, Spint1, Spmip3, Sqor, Stom, Stxbp1, Syk, Synpo, Syt8, Tacc2, Tbx3, Tcp11l1, Thap4, Thbd, Thsd4,
Timp2, Tmem131, Tmem184b, Tmem54, Tmod2, Tnfrsf22, Tnfsf9, Tnni2, Tns2, Tns4, Tnxb, Tomm40l, Trac, Trdv4, Trex2, Trip12, Ttc39b, Tuba8, Ubr4, Unc13d, Vamp5, Vps37a, Wfs1, Zdhhc14, Zfhx3

Down-regulated or lower (250):
Lama4 Srsf6 Bhlhb9 Sting1 Snx16 Tesc Alg5 Pheta1 Lhpp Mga Psmd9 Dll1 Vmac Lactb Dpf3 Nudt1 Ckmt1 B9d2 Clec11a Lbx2 Aldh16a1 Wnk4 Dhrs4 Tceal1 Sh3bgrl
Tcta Pdcd4 Lzic Ccdc69 Dpysl5 Spry4 Shank1 Tmt1a Pih1d1 Adamts15 Slc29a1 Aldh7a1 Prom1 Smim10l1 Heph Ctf1 Reep6 Mat2a Srebf1 Timm10b Prxl2b C2cd4b Hdac3 Akap12 Thnsl2
Jun Atg10 Coq7 Sfswap Amz1 Vwa1 Slc25a10 Matn2 Rcbtb2 1600014C10Rik Gemin7 Cmas Csrp1 Papln Gm7694 Slc33a2 Cpd Cstdc2 Bmpr1a Aldoc Mcee Mme Mia Wnk2 Gmfg
Plek2 Sipa1l2 Kitl Ift70b Zfp637 Isoc1 Samd14 Fkrp Etv5 Arl4a Msrb1 Tmem121 Dusp6 Nme4 Nudt7 Zfp180 Trf Crip1 Foxi1 Ogfrl1 Smpdl3a Oplah Col9a2 Acad9 Bcl2l14
Hikeshi Timd2 Uros Polr1g Smagp Dcp1b Fbxo21 Elmo1 Crispld2 Lmf1 Smarca2 Bckdha Anapc13 Fdxacb1 Cxcl12 Fn3k Creb3l1 Ceacam1 Plekhb1 Mpdu1 Numb Galnt18 Tspan1 Hs3st3b1 Nipsnap1
Mcf2l Anapc5 Trib1 Egr1 Setmar Sox5 Fbxl7 Ngly1 Trim13 Dstn Bcl6 Pgap4 Pcbp3 Lxn Tob1 Fam187b Hmgn2 Nrbp2 Rnf121 H2ac19 Socs2 Msrb2 Sptb Hsd17b11 Egln3
Mtss2 Tm7sf2 Bcam Hey1 Zfp433 Ier2 Zfp641 Nrg2 Cutc Zbtb10 Fam174b Id2 Slc37a4 Trdn Satb1 Cxxc5 C5ar2 Echs1 Comp Triap1 Fah Itgb8 Nt5c Nudt14 Rasl12
Mapk8ip1 Osbpl1a Boc Hes1 Rprm Hmgn2-ps Bche Zfp260 Dusp3 Med11 Lmod1 Chrm3 Ptpn2 Lrrc4b Phpt1 Adrb1 Cotl1 Zfp24 Atp6v1b1 Pdlim1 Tmigd1 Cox19 Myl6 Tril Clcn4
Acy3 Ccdc90b Ccrl2 Tox2 Serinc3 Ceacam10 Prss53 Ass1 Rassf9 Hexim1 Pop7 Ric8a Atp1b1 Phlda1 Gng7 4930550C14Rik Zfta Lrp3 Csad Tfap2c Snta1 Snx1 Mbd1 Mthfs Smim10l2a
Rarres1 Bmyc Flvcr2 Actn4 Orai3 Scml4 Gm10182 Actg1 Thap12 Asic1 Mif4gd H2aj Gm20541 Nipsnap2 Lgalsl Epop Adamts7 C2cd5 Spcs2 Bicdl1 Gstt3 Fbxo32 Fuz Npr2 Ephx4
